# BRD-K96799727_-666_MCF7_6.0_h_10.0_um

Organism: Homo sapiens
Source: Harmonizome dataset LINCS L1000 CMAP Signatures of Differentially Expressed Genes for Small Molecules
Set type: small molecule perturbation
Association: gene-small molecule associations by differential expression of gene following small molecule perturbation
Measurement: gene expression by L1000 assay

Increased expression (100):
1060P11.3 ABCB6 ABHD4 ADM AKR1B10 AKR1C1 AKR1C2 ALDH3A1 ARL4C ASNS BHMT2 BRD2 CBR3 CCND3 CD163 CEACAM5 CEMIP CHAC1 CHI3L2 CHORDC1 CLU COL11A1 CTH CXCL8 DENND1B
DNAJB1 EMP3 ENPP1 EPHX1 FCER1A FCMR FOSL1 FTH1 GADD45A GARS1 GCLC GCLM GLUL GPC1 GPX2 GULP1 HMGA1 HMGCS1 HMOX1 HSPA1A HSPA2 HSPA4L HSPA6 HSPH1 HTATIP2
IFRD1 IL1R2 IL6R IMPA2 JMJD6 LBH LBR LY6D LYN MAFB MAN1A1 MAP1B MAP2K3 ME1 MMP3 NAMPT NDFIP1 NKX3-1 NQO1 NQO2 ODC1 PELI1 PGD PIR PLA2G2A
PPP1R15A PPP2R5E RYBP S100P SATB2 SERINC5 SERPINE2 SLC38A6 SLC3A2 SLC7A11 SLC7A5 SLC7A8 SOD2 SPRR2B SQSTM1 SRRM2 STEAP1 TGFA TGFBI TMEM158 TUBB2A TXNRD1 UCHL1 UGDH WWC3

Decreased expression (114):
- CXCL12 (C-X-C motif chemokine ligand 12)
- VCAN (versican)
- BEX3 (brain expressed X-linked 3)
- ANXA3 (annexin A3)
- PRKCD (protein kinase C delta)
- IFITM3 (interferon induced transmembrane protein 3)
- JADE2 (jade family PHD finger 2)
- ANXA4 (annexin A4)
- PDGFC (platelet derived growth factor C)
- LGALS3BP (galectin 3 binding protein)
- HPGD (15-hydroxyprostaglandin dehydrogenase)
- C4BPA (complement component 4 binding protein alpha)
- CA12 (carbonic anhydrase 12)
- HES1 (hes family bHLH transcription factor 1)
- KRT7 (keratin 7)
- FAIM (Fas apoptotic inhibitory molecule)
- ACTG2 (actin gamma 2, smooth muscle)
- HEY1 (hes related family bHLH transcription factor with YRPW motif 1)
- TNS3 (tensin 3)
- GSTM3 (glutathione S-transferase mu 3)
- CMAHP (cytidine monophospho-N-acetylneuraminic acid hydroxylase, pseudogene)
- MEIS1 (Meis homeobox 1)
- CRABP2 (cellular retinoic acid binding protein 2)
- LRRC17 (leucine rich repeat containing 17)
- MT1E (metallothionein 1E)
- NR2F1 (nuclear receptor subfamily 2 group F member 1)
- C7 (complement C7)
- MYH11 (myosin heavy chain 11)
- MECOM (MDS1 and EVI1 complex locus)
- TACSTD2 (tumor associated calcium signal transducer 2)
- TMEM176A (transmembrane protein 176A)
- CYP4B1 (cytochrome P450 family 4 subfamily B member 1)
- RARRES1 (retinoic acid receptor responder 1)
- CEACAM1 (CEA cell adhesion molecule 1)
- ENPP2 (ectonucleotide pyrophosphatase/phosphodiesterase 2)
- FARP1 (FERM, ARH/RhoGEF and pleckstrin domain protein 1)
- SERPINA5 (serpin family A member 5)
- TMEM176B (transmembrane protein 176B)
- GALNT6 (polypeptide N-acetylgalactosaminyltransferase 6)
- ADH5 (alcohol dehydrogenase 5 (class III), chi polypeptide)
- SPINK1 (serine peptidase inhibitor Kazal type 1)
- DNAJC12 (DnaJ heat shock protein family (Hsp40) member C12)
- MARCKS (myristoylated alanine rich protein kinase C substrate)
- B3GNT1
- GABRP (gamma-aminobutyric acid type A receptor subunit pi)
- HNMT (histamine N-methyltransferase)
- ACTA2 (actin alpha 2, smooth muscle)
- C3 (complement C3)
- PLCB1 (phospholipase C beta 1)
- GATA2 (GATA binding protein 2)
- IGFBP5 (insulin like growth factor binding protein 5)
- THBS1 (thrombospondin 1)
- ARHGDIB (Rho GDP dissociation inhibitor beta)
- PRR15L (proline rich 15 like)
- ELF3 (E74 like ETS transcription factor 3)
- SPON1 (spondin 1)
- KAT6B (lysine acetyltransferase 6B)
- IFITM2 (interferon induced transmembrane protein 2)
- SOX4 (SRY-box transcription factor 4)
- TRIP6 (thyroid hormone receptor interactor 6)
- MYOF (myoferlin)
- TSC22D3 (TSC22 domain family member 3)
- PEG10 (paternally expressed 10)
- FBLN1 (fibulin 1)
- ENC1 (ectodermal-neural cortex 1)
- EDNRA (endothelin receptor type A)
- TMSB15A (thymosin beta 15A)
- CCNF (cyclin F)
- CD24 (CD24 molecule)
- SERPINA1 (serpin family A member 1)
- ACACB (acetyl-CoA carboxylase beta)
- SELENOP (selenoprotein P)
- MGLL (monoglyceride lipase)
- A2M (alpha-2-macroglobulin)
- TNFSF10 (TNF superfamily member 10)
- CSRP1 (cysteine and glycine rich protein 1)
- KIF20A (kinesin family member 20A)
- MGP (matrix Gla protein)
- CAMK2N1 (calcium/calmodulin dependent protein kinase II inhibitor 1)
- JCHAIN (joining chain of multimeric IgA and IgM)
- NFIB (nuclear factor I B)
- SPDEF (SAM pointed domain containing ETS transcription factor)
- AGR2 (anterior gradient 2, protein disulphide isomerase family member)
- TCIM (transcriptional and immune response regulator)
- SST (somatostatin)
- POSTN (periostin)
- PLN (phospholamban)
- GPD1L (glycerol-3-phosphate dehydrogenase 1 like)
- TFF1 (trefoil factor 1)
- PIK3C2B (phosphatidylinositol-4-phosphate 3-kinase catalytic subunit type 2 beta)
- SULT1C2 (sulfotransferase family 1C member 2)
- LAMP5 (lysosome associated membrane protein 5)
- SELENBP1 (selenium binding protein 1)
- SEMA3C (semaphorin 3C)
- WFDC2 (WAP four-disulfide core domain 2)
- BTBD3 (BTB domain containing 3)
- SPARC (secreted protein acidic and cysteine rich)
- TCF7L2 (transcription factor 7 like 2)
- BST2 (bone marrow stromal cell antigen 2)
- RIN2 (Ras and Rab interactor 2)
- IMPDH2 (inosine monophosphate dehydrogenase 2)
- PBX1 (PBX homeobox 1)
- TRIL (TLR4 interactor with leucine rich repeats)
- LXN (latexin)
- MEIS2 (Meis homeobox 2)
- PTGDS (prostaglandin D2 synthase)
- EFNA1 (ephrin A1)
- SFRP1 (secreted frizzled related protein 1)
- DCN (decorin)
- CD81 (CD81 molecule)
- TPBG (trophoblast glycoprotein)
- TIMP3 (TIMP metallopeptidase inhibitor 3)
- DLD (dihydrolipoamide dehydrogenase)
- CP (ceruloplasmin)
